Gene list: NFE2L2 MUT MOUSE GSE35160 CREEDSID GENE 624
Species: Mus musculus
Database: Enrichr library TF Perturbations Followed by Expression
Study: GSE35160
Set type: genes differentially expressed after knockdown, knockout, mutation or overexpression of the named gene
Resource: http://www.ncbi.nlm.nih.gov/geo/

Up-regulated or higher (264):
Timp3, Ccnd2, Cox6b1, Calm2, Krt71, Cav1, Cox4i1, Lrrc15, Krtap22-2, Dbi, Eif2s2, Col1a1, Rpl28, Tma7, Fau, Fbp1, Hopx, Nedd4, Rps25, Rps10, Elovl5, Iffo2, Epcam, Krtap8-1, Krt79,
Irf6, Krtap4-2, Col3a1, Tab2, Dek, Nrep, Krtap6-1, Vsig8, Krtap16-1, Krtap4-1, Rnf145, Eif3a, Pebp1, Pank3, Krtap19-4, Krt75, Cdkn1a, Dnaja1, Ivl, Penk, Fxyd3, Fkbp9, Krt31, Krtap9-3, Tceal9,
Hmgcs1, H2bc4, Lce1f, Prnp, Ddx3x, Itprid2, Pdap1, Rbmxl1, Psmd8, Myl6, Crym, Krtap3-3, Lum, Krtap19-3, RPS4XP3, Slc7a1, Slc39a8, Dynll2, Krt26, Pcna, Tmsb10, Lpl, Rpl4, Bex1, Flrt3,
Uqcrb, Hnrnpf, Eif3d, Serbp1, Acaa2, Cnfn, Dag1, Clu, Krtap11-1, Rpl36a, Krt34, Magoh, Crct1, Agpat5, Ctps1, Dcn, Krtap7-1, Lgals1, Npm1, H3f3a, Elovl3, Atp5f1d, Krt27, Id4, Igf2,
Hnrnpu, Krt6b, Lratd1, Ctse, Zc3h11a, Rpl18, Cpm, Krtap10-4, Ptma, Eif3e, G3bp2, Calml3, Lbr, Macroh2a1, S100a6, Krt77, Arg1, Krtap4-16, Sprr1a, Anp32e, C1qbp, Atp1b4, Bnc1, Oxct1, Naca,
Krt85, Tuba1b, Krtap5-2, Lgals7, Ndufc1, Apoe, Postn, Krt32, Egr1, Shh, H19, Pmel, Ace2, Ptp4a2, Malat1, Actb, Slc30a1, Cop1, Rpl22l1, Ranbp1, Krtap13-1, Ptgds, Adipoq, Ybx3, H1f0,
Ckb, Clic4, Krt73, Marcks, Col1a2, Dct, Acat2, Pcnp, Hmgb1, Itih5, Krtap4-6, Krtap19-1, Acsl1, Irs1, Krt35, Basp1, Krtap19-5, Tnnc2, Fstl1, Eif4a1, Smc4, Krtap3-1, Krtap21-1, Taf13, Rpl24,
Nfib, Pcbp1, Ccnl1, Rnf149, Tuba1a, Calhm4, Cldn4, Rpl34, Krtap9-1, Rpl32, Rasl11b, KRTAP4-4, Rapgef2, Anxa1, Srsf5, Rps11, Krtap17-1, Pbrm1, Krt28, Padi3, Krt33b, Actn4, Krt33a, Plin2, S100a3,
Atp1a1, Hmgb3, Uqcrc2, Cct6a, Rpl26, Bgn, Rpl23, Krt15, Eif3c, Krtap6-2, Tchhl1, Elovl6, Ccnd1, Snrpd2, Mki67, Anapc5, Krt72, Krtap4-7, Slc39a10, Mylpf, Swi5, Ybx1, Myl1, Pdcd4, Krtap1-5,
Rpl7a, Sparc, Xist, H2ax, Pabpc1, Rps8, Tnxb, Rps15, Grhl1, Stmn1, Col6a3, Sytl2, Dsc3, Psors1c2, Atp5f1b, Clca2, H2bc13, Lap3, Krt12, Fus, Sumo1, Mlana, Tmsb4x, Eid1, Krt25,
Tceal7, Psapl1, Ywhae, Set, Stt3b, Rpl18a, Mlf2, Prr9, Tnnt3, Csde1, S100a14, Dapl1, Krtap2-4, Lyg2

Down-regulated or lower (237):
Gstm2, Slc6a9, Cbr1, Cdc34, Rab11a, Map2k3, Rplp0, Prr13, Slc7a11, Esd, Ywhag, Morf4l2, Cavin3, Slc25a5, Prdx6, Trex2, Vcp, Gsta3, Rarres1, Acot7, Tmem165, Ypel3, Hspb1, Il36b, Serp1,
Ero1a, Tmem40, Sult2b1, Tomm5, Gss, Lypd3, Cnbp, Me1, URAHP, Psmb5, Glo1, Trim29, Oser1, Adtrp, Neat1, Aplnr, Lce1c, Scpep1, Nhp2, Gapdh, Dnaja2, Lgals3, Pgrmc1, Lipm, Bach1,
Prdx1, Krt1, Psma2, Eif4ebp1, Gpld1, Fgfbp1, Slc3a2, Mreg, Fbxo2, Atp6v1a, Lxn, Slc19a2, Gprin2, Akirin1, Serpinb11, Cltc, Rpl27a, Flna, Cyb5a, Creg1, Ubc, Zfand5, Lce1b, Cat, Blvrb,
Avpi1, H2az1, Ahnak2, Psmd5, Gstm1, Adh7, Coxfa4, Ptgr1, Htatip2, Ampd3, Acox2, Ran, Aldoa, Cers3, Gabarapl1, Osgin1, SDR16C6P, Mboat2, Gsr, Pigq, Hk1, Taldo1, Psmb4, Degs1, Serpinb12,
Tubb2a, Slpi, Twf1, Cstb, Gclc, Gsta2, Insig2, Gstp1, Mgst1, Ndufv1, Ctsd, Krt14, Ppp2r1a, Kprp, CYP2G1P, Flg, Gstm5, Ifrd1, Rhob, Pla2g7, Plk3, Dusp1, Krt78, Sdcbp2, Slc40a1,
Endou, Ppp1ca, Cysrt1, Cbr3, Sfn, Srxn1, Cst6, Mid1ip1, Mocos, Mafg, Bnip3, Aldh9a1, Pof1b, Rps24, Pkm, Alad, Loricrin, Tspo, Capn1, Hint1, Arrdc4, Crip2, Vim, Hmox1, Tmprss4,
Dmkn, Slc1a4, Sdr42e1, Tspan17, Polr3g, Klk8, Slc22a23, Ptges3, Tgm3, Slc48a1, Gltp, Oaz1, Glrx, Gsta1, Slc2a1, Sdc1, Tlcd3a, Blmh, Heph, Gpx2, Atp6v0c, Mgst2, Tppp3, Ephx1, Aldh3a1,
Il36g, Fabp5, Nfe2l2, Sec24d, Tuba4a, Pgd, Capns1, Cd151, Tchh, Eps8l2, F3, Abcc1, Gsta4, Abhd4, Cdsn, Abcc4, Krt10, Gsto1, Nqo1, Ugdh, Asprv1, Lce1d, Pafah2, S100a11, Aqp1,
Dap, Elovl1, Tpt1, Hadh, Pir, Mfsd6, Pgam1, Sprr2d, Tkt, ADH1A, Serpinb5, Psma5, Txnrd1, Krtdap, Mest, Rpl14, Hrnr, Rplp1, Rab15, Ubl3, Fth1, Syngr2, Bpifc, Abcc3, Cst3,
Sqor, Ppard, Anxa4, Mt4, Gja1, Gclm, Irx3, Sqstm1, Krt16, Ugt1a10, Abcb6, Cfd
